Organism: Mus musculus
Source: Enrichr library HDSigDB Mouse 2021
Set type: gene signatures collected for Huntington's disease research
Resource: https://www.hdinhd.org/

Genes (248):
Abi3bp Ablim3 Adamts19 Adamts5 Airn Akain1 Ampd2 Ankrd29 Arhgef6 Artn Aspg Bach1 Bambi Barhl2 Bend7 Btg1 Cacna1s Cacng5 Calb2 Card10 Casp1 Casp2 Cd28 Cdca7 Cdca7l
Cdhr1 Chrna10 Chrna2 Chrna3 Chrnb4 Cldn19 Clec1a Col24a1 Col7a1 Cpa6 Cpne4 Crhr1 Crybg1 Csdc2 Cxcr4 Cyp39a1 Dennd2a Dll1 Dlx1 Dlx2 Dlx5 Ecm1 Eepd1 Egln3 Eomes
Epb41l4a Epha3 Epx Fabp7 Fam110c Fam163a Fam184a Fam20c Fam217a Fbn2 Fgf16 Fhdc1 Filip1l Fndc5 Foxd3 Frmd3 Frmd7 Frzb Fyn Gad1 Gcnt1 Gdf11 Gdf6 Gdpd4 Gdpd5
Glra4 Gng4 Gpnmb Gpr160 Gpr174 Gprc5b Gpsm1 Greb1 Grem1 Grip2 Grm4 Gtf2ird1 Hapln3 Hcn4 Hephl1 Hey2 Igf1 Igf2bp2 Igfbpl1 Igsf3 Il20ra Inpp5j Insyn2b Iqck Isoc1
Jup Kank3 Kcnk13 Kcnk15 Kcnn4 Kctd12 Klhl14 Klhl30 Lama3 Lgr4 Lgr5 Lgr6 Lrrc55 Ltbp2 Ly6g6e Lyn Map3k1 Mcub Meis1 Meis2 Metap1d Mgam Mir17hg Mitf Mkrn3
Mmp19 Mob3c Mpz Ms4a15 Mtmr11 Myo16 Ndnf Neb Nlrp10 Nmb Npffr2 Nppa Npr1 Nrip3 Nt5e Ntn4 Omp Otop2 Pacsin2 Pappa Pax6 Pbx1 Pbx3 Pcbp3 Pcp4l1
Peli2 Pim1 Plekha1 Plekha2 Plekhd1 Ppfibp1 Ppm1j Ppp1cc Ppp3cc Prdm1 Prkag3 Prokr2 Prss56 Psmb11 Ptpro Rab37 Rai2 Rasa2 Rasa3 Rasa4 Rassf4 Rbm20 Rbmx Rd3l Rep15
Rerg Rflna Rhcg S100a5 Sall1 Sall3 Scgn Scube2 Sema3c Sertad4 Sgcg Sh3bgr Shisa2 Shisa3 Shisa8 Slc12a8 Slc25a41 Slc38a8 Slc43a3 Slc6a11 Slc6a3 Slc6a9 Slc8a3 Slc9a4 Slco5a1
Smtnl2 Sox4 Sp7 Sp8 Sp9 Ssc5d Stoml3 Strc Synpr Syt10 Syt6 Tafa3 Tbx21 Tcp11l2 Tesl2 Tfap2c Tgfa Th Tiam1 Tll1 Tm6sf1 Tmem163 Tmem198b Tmem40 Tnni3
Tpo Trdn Trh Trim62 Trim67 Trmt9b Tshz1 Tspan10 Tspan18 Ttc39c Tuba8 Tubb6 Tyrp1 Ucn2 Ush1g Vash2 Vdr Vipr2 Wif1 Wnk4 Wnt7a Yes1 Zar1

Set: Cortex RNA M6 Module (Red) PMID26900923
Study: PMID:26900923
